# Regorafenib_HS-578T

Organism: Homo sapiens
Source: Harmonizome dataset Tahoe Therapeutics Tahoe 100M Perturbation Atlas
Set type: drug perturbation
Association: gene-drug perturbation associations by differential expression of gene following drug perturbation
Measurement: gene expression by RNA-seq

Regorafenib perturbation in HS-578T cell line (Tahoe Therapeutics)

Increased expression (100):
- NDRG1 (N-myc downstream regulated 1)
- VEGFA (vascular endothelial growth factor A)
- SPOCK1 (SPARC (osteonectin), cwcv and kazal like domains proteoglycan 1)
- FN1 (fibronectin 1)
- SPARC (secreted protein acidic and cysteine rich)
- PTK2 (protein tyrosine kinase 2)
- P4HB (prolyl 4-hydroxylase subunit beta)
- BNIP3L (BCL2 interacting protein 3 like)
- ATP13A3 (ATPase 13A3)
- CD44 (CD44 molecule (IN blood group))
- SLC5A3 (solute carrier family 5 member 3)
- CDH13 (cadherin 13)
- NKAIN3 (sodium/potassium transporting ATPase interacting 3)
- ZC3HAV1 (zinc finger CCCH-type containing, antiviral 1)
- LDHA (lactate dehydrogenase A)
- ANKRD11 (ankyrin repeat domain 11)
- NAMPT (nicotinamide phosphoribosyltransferase)
- EFNA5 (ephrin A5)
- FNDC3B (fibronectin type III domain containing 3B)
- COL5A1 (collagen type V alpha 1 chain)
- RASA2 (RAS p21 protein activator 2)
- PDIA6 (protein disulfide isomerase family A member 6)
- PDE10A (phosphodiesterase 10A)
- VMP1 (vacuole membrane protein 1)
- NPM1 (nucleophosmin 1)
- AGAP1 (ArfGAP with GTPase domain, ankyrin repeat and PH domain 1)
- GOLGA4 (golgin A4)
- KMT2C (lysine methyltransferase 2C)
- MRTFA (myocardin related transcription factor A)
- MMAB (metabolism of cobalamin associated B)
- TFG (trafficking from ER to golgi regulator)
- ZFAND3 (zinc finger AN1-type containing 3)
- VPS13B (vacuolar protein sorting 13 homolog B)
- RABGEF1 (RAB guanine nucleotide exchange factor 1)
- SIPA1L3 (signal induced proliferation associated 1 like 3)
- TNFRSF10B (TNF receptor superfamily member 10b)
- TMEM39A (transmembrane protein 39A)
- SEC61A1 (SEC61 translocon subunit alpha 1)
- RPL3 (ribosomal protein L3)
- COL1A2 (collagen type I alpha 2 chain)
- ANXA1 (annexin A1)
- SHB (SH2 domain containing adaptor protein B)
- CAMTA1 (calmodulin binding transcription activator 1)
- PHC3 (polyhomeotic homolog 3)
- COPA (coat protein complex I subunit alpha)
- RPS3 (ribosomal protein S3)
- TNKS (tankyrase)
- FMNL2 (formin like 2)
- TPM4 (tropomyosin 4)
- COL3A1 (collagen type III alpha 1 chain)
- MTSS1 (MTSS I-BAR domain containing 1)
- RAB6A (RAB6A, member RAS oncogene family)
- DOCK5 (dedicator of cytokinesis 5)
- FTH1 (ferritin heavy chain 1)
- HIVEP2 (HIVEP zinc finger 2)
- TMF1 (TATA element modulatory factor 1)
- EXT1 (exostosin glycosyltransferase 1)
- HNRNPDL (heterogeneous nuclear ribonucleoprotein D like)
- CD47 (CD47 molecule)
- ZCCHC7 (zinc finger CCHC-type containing 7)
- GNAI3 (G protein subunit alpha i3)
- UGCG (UDP-glucose ceramide glucosyltransferase)
- MED13L (mediator complex subunit 13L)
- AGO3 (argonaute RISC catalytic component 3)
- NOTCH2 (notch receptor 2)
- EEF2 (eukaryotic translation elongation factor 2)
- EEF1A1 (eukaryotic translation elongation factor 1 alpha 1)
- SDC4 (syndecan 4)
- TNS1 (tensin 1)
- CLINT1 (clathrin interactor 1)
- RPL26 (ribosomal protein L26)
- RBFOX2 (RNA binding fox-1 homolog 2)
- KDM2A (lysine demethylase 2A)
- CASC3 (CASC3 exon junction complex subunit)
- MATR3 (matrin 3)
- SQLE (squalene epoxidase)
- NBAS (NBAS subunit of NRZ tethering complex)
- SLC25A37 (solute carrier family 25 member 37)
- MSN (moesin)
- GPBP1 (GC-rich promoter binding protein 1)
- RPS25 (ribosomal protein S25)
- RPL11 (ribosomal protein L11)
- FTO (FTO alpha-ketoglutarate dependent dioxygenase)
- P4HA1 (prolyl 4-hydroxylase subunit alpha 1)
- PLEKHA4 (pleckstrin homology domain containing A4)
- LOXL2 (lysyl oxidase like 2)
- PTPRG (protein tyrosine phosphatase receptor type G)
- ARRDC3 (arrestin domain containing 3)
- FLNB (filamin B)
- FAM219A (family with sequence similarity 219 member A)
- UAP1 (UDP-N-acetylglucosamine pyrophosphorylase 1)
- PLAUR (plasminogen activator, urokinase receptor)
- SND1 (staphylococcal nuclease and tudor domain containing 1)
- TTC3 (tetratricopeptide repeat domain 3)
- STT3A (STT3 oligosaccharyltransferase complex catalytic subunit A)
- NUP58 (nucleoporin 58)
- CTSB (cathepsin B)
- KDM6A (lysine demethylase 6A)
- ITCH (itchy E3 ubiquitin protein ligase)
- FOSL1 (FOS like 1, AP-1 transcription factor subunit)

Decreased expression (100):
HSPA5, IGFBP3, TIMP3, IER3, MARCKS, F3, CANX, AHNAK, LOC112694756, TMSB10, WWTR1, GAPDH, ACTG1, VCL, TFPI, PDLIM5, PARP14, TMSB4X, SERPINE1, ENO1, PLOD2, HDAC9, CALD1, YWHAZ, VIM,
P4HA2, DCBLD2, RAD21, MAP1B, PSD3, SCD, FBN1, PALLD, ZBTB20, LOX, PGK1, TGFBI, SDC2, AHR, COL1A1, PDE4D, RBMS3, H1-0, SQSTM1, ZEB2, ANKRD12, NABP1, COL8A1, GJA1, PAPPA,
LMAN1, DST, COL6A1, PNRC1, LHFPL2, HMGA1, SMC4, MBNL1, SOD2, COL6A2, ARL4C, PXDN, FTL, CAVIN1, GBE1, FOXP1, HSPD1, FRMD4A, VDAC1, CD55, STC1, HLA-B, NREP, GLIPR1, PRELID2,
NFE2L2, MORF4L2, CAV1, PRSS23, UGDH, JAK1, TUBB, BCAP29, PIEZO2, RRBP1, IFI16, SEPTIN7, ABL2, FBXO32, ITGB1, AFF4, TMED7, CD82, HDLBP, IL6ST, CMIP, ABCA1, TBX3, EDIL3, BRAF
